Organism: Homo sapiens
Source: Harmonizome dataset Carcinogenome Chemical Perturbation Carcinogenicity Signatures
Set type: small molecule perturbation
Association: gene-small molecule perturbation associations by differential expression of gene following small molecule perturbation
Measurement: gene expression by L1000 assay

Increased expression (37):
TBPL1, BLMH, MYLK, INPP4B, P4HTM, ABCC5, RPL39L, SNAP25, ANO1, DYRK3, GFOD1, CARMIL1, CD40, SSBP2, SOCS2, TIAM1, CYCS, H2BC12, IKBKE, DRAP1, NENF, PFKL, CCNF, URM1, TNIP1,
CHMP6, STIL, YY1AP1, CCL17, HMG20A, RPA3, ENTPD1, MED27, CDCA8, ISCA1, CPOX, HSPA2

Decreased expression (30):
- ZDHHC6 (zDHHC palmitoyltransferase 6)
- TRIB3 (tribbles pseudokinase 3)
- PCNA (proliferating cell nuclear antigen)
- LDHD (lactate dehydrogenase D)
- TSEN2 (tRNA splicing endonuclease subunit 2)
- STUB1 (STIP1 homology and U-box containing protein 1)
- CASP7 (caspase 7)
- ZMIZ1 (zinc finger MIZ-type containing 1)
- GNAS (GNAS complex locus)
- ST6GALNAC2 (ST6 N-acetylgalactosaminide alpha-2,6-sialyltransferase 2)
- PLA2G15 (phospholipase A2 group XV)
- IFRD2 (interferon related developmental regulator 2)
- ASAH1 (N-acylsphingosine amidohydrolase 1)
- PTPRK (protein tyrosine phosphatase receptor type K)
- ERBB2 (erb-b2 receptor tyrosine kinase 2)
- FIS1 (fission, mitochondrial 1)
- RGS2 (regulator of G protein signaling 2)
- SNX7 (sorting nexin 7)
- FZD4 (frizzled class receptor 4)
- CDC25B (cell division cycle 25B)
- IRAK1 (interleukin 1 receptor associated kinase 1)
- KCNN2 (potassium calcium-activated channel subfamily N member 2)
- LRPAP1 (LDL receptor related protein associated protein 1)
- KLRC3 (killer cell lectin like receptor C3)
- RHBDF1 (rhomboid 5 homolog 1)
- MOK (MOK protein kinase)
- LMO7 (LIM domain 7)
- TMEM115 (transmembrane protein 115)
- CD58 (CD58 molecule)
- BUB1B (BUB1 mitotic checkpoint serine/threonine kinase B)

Gene list: CRCGN008_HEPG2_24H:E04
[(phosphonomethyl)amino]acetic acid compound with 2-propanamine (1:1) 2.56 um perturbation at 24 h in HEPG2 (Carcinogenome)
